CRCGN015_MCF10A.TP53.M_24H:E22
Homo sapiens, Harmonizome dataset Carcinogenome Chemical Perturbation Carcinogenicity Signatures

norethindrone 100.09 um perturbation at 24 h in MCF10A.TP53.M (Carcinogenome)

Set type: small molecule perturbation
Association: gene-small molecule perturbation associations by differential expression of gene following small molecule perturbation
Measurement: gene expression by L1000 assay

Increased expression (42):
- SNAP25 (synaptosome associated protein 25)
- SPAG4 (sperm associated antigen 4)
- ST6GALNAC2 (ST6 N-acetylgalactosaminide alpha-2,6-sialyltransferase 2)
- IDE (insulin degrading enzyme)
- CISD1 (CDGSH iron sulfur domain 1)
- FBXO21 (F-box protein 21)
- TPD52L2 (TPD52 like 2)
- TBC1D31 (TBC1 domain family member 31)
- PLEKHJ1 (pleckstrin homology domain containing J1)
- ENOPH1 (enolase-phosphatase 1)
- NUCB2 (nucleobindin 2)
- STMN2 (stathmin 2)
- SYN1 (synapsin I)
- SYT1 (synaptotagmin 1)
- IL1B (interleukin 1 beta)
- ATP1A3 (ATPase Na+/K+ transporting subunit alpha 3)
- HHIPL2 (HHIP like 2)
- LCE2B (late cornified envelope 2B)
- KRT2 (keratin 2)
- WIF1 (Wnt inhibitory factor 1)
- CENPE (centromere protein E)
- TLCD3A (TLC domain containing 3A)
- CHAC1 (ChaC glutathione specific gamma-glutamylcyclotransferase 1)
- RPH3A (rabphilin 3A)
- TXNRD1 (thioredoxin reductase 1)
- FBXO5 (F-box protein 5)
- APLP1 (amyloid beta precursor like protein 1)
- TAGLN3 (transgelin 3)
- NELL2 (neural EGFL like 2)
- SCAMP5 (secretory carrier membrane protein 5)
- ZNF532 (zinc finger protein 532)
- IQSEC3 (IQ motif and Sec7 domain ArfGEF 3)
- NFASC (neurofascin)
- GDAP1 (ganglioside induced differentiation associated protein 1)
- GRB7 (growth factor receptor bound protein 7)
- GYG2 (glycogenin 2)
- AGO2 (argonaute RISC catalytic component 2)
- ACTG2 (actin gamma 2, smooth muscle)
- VSNL1 (visinin like 1)
- RIC3 (RIC3 acetylcholine receptor chaperone)
- FLG (filaggrin)
- GRM2 (glutamate metabotropic receptor 2)

Decreased expression (52):
- CHIC2 (cysteine rich hydrophobic domain 2)
- HAT1 (histone acetyltransferase 1)
- TRAPPC3 (trafficking protein particle complex subunit 3)
- GRN (granulin precursor)
- HMG20B (high mobility group 20B)
- CIAPIN1 (cytokine induced apoptosis inhibitor 1)
- TOR1A (torsin family 1 member A)
- LYPLA1 (lysophospholipase 1)
- RGS2 (regulator of G protein signaling 2)
- HSPA1A (heat shock protein family A (Hsp70) member 1A)
- ADRB2 (adrenoceptor beta 2)
- SNX6 (sorting nexin 6)
- NFKBIA (NFKB inhibitor alpha)
- HSD17B11 (hydroxysteroid 17-beta dehydrogenase 11)
- ILK (integrin linked kinase)
- ARHGAP10 (Rho GTPase activating protein 10)
- SYNE2 (spectrin repeat containing nuclear envelope protein 2)
- DECR1 (2,4-dienoyl-CoA reductase 1)
- NDUFB7 (NADH:ubiquinone oxidoreductase subunit B7)
- S100PBP (S100P binding protein)
- KPTN (kaptin, actin binding protein)
- DDIT4 (DNA damage inducible transcript 4)
- PRKAG2 (protein kinase AMP-activated non-catalytic subunit gamma 2)
- GRWD1 (glutamate rich WD repeat containing 1)
- PEF1 (penta-EF-hand domain containing 1)
- PPP1R8 (protein phosphatase 1 regulatory subunit 8)
- LDHD (lactate dehydrogenase D)
- MSMO1 (methylsterol monooxygenase 1)
- DNAJB1 (DnaJ heat shock protein family (Hsp40) member B1)
- ACTR10 (actin related protein 10)
- MRPS33 (mitochondrial ribosomal protein S33)
- EXOC1 (exocyst complex component 1)
- OXCT1 (3-oxoacid CoA-transferase 1)
- YTHDC1 (YTH N6-methyladenosine RNA binding protein C1)
- GMFG (glia maturation factor gamma)
- COA3 (cytochrome c oxidase assembly factor 3)
- SLC22A5 (solute carrier family 22 member 5)
- ACOX1 (acyl-CoA oxidase 1)
- UQCRH (ubiquinol-cytochrome c reductase hinge protein)
- VAMP8 (vesicle associated membrane protein 8)
- PPIC (peptidylprolyl isomerase C)
- HERC6 (HECT and RLD domain containing E3 ubiquitin protein ligase family member 6)
- TSC22D3 (TSC22 domain family member 3)
- RPS6KA1 (ribosomal protein S6 kinase A1)
- RPA3 (replication protein A3)
- TDRD7 (tudor domain containing 7)
- ARL6IP1 (ARL6 interacting reticulophagy regulator 1)
- GADD45B (growth arrest and DNA damage inducible beta)
- HIF1A (hypoxia inducible factor 1 subunit alpha)
- PINK1 (PTEN induced kinase 1)
- CMTR1 (cap methyltransferase 1)
- EXOSC10 (exosome component 10)
